CPC006 U937 6H-dl-pdmp-64.0
Homo sapiens, Enrichr library LINCS L1000 Chem Pert

Set type: genes differentially expressed after treatment with a drug or compound
Resource: https://clue.io/

Up-regulated or higher (109):
- ARMC8 (armadillo repeat containing 8)
- PCMT1 (protein-L-isoaspartate (D-aspartate) O-methyltransferase)
- JUN (Jun proto-oncogene, AP-1 transcription factor subunit)
- TSKU (tsukushi, small leucine rich proteoglycan)
- ERLIN1 (ER lipid raft associated 1)
- DRD2 (dopamine receptor D2)
- NR0B2 (nuclear receptor subfamily 0 group B member 2)
- ACAA2 (acetyl-CoA acyltransferase 2)
- DKK3 (dickkopf Wnt signaling pathway inhibitor 3)
- PAX4 (paired box 4)
- C2CD5 (C2 calcium dependent domain containing 5)
- KCNQ1 (potassium voltage-gated channel subfamily Q member 1)
- NOTCH2 (notch receptor 2)
- CPD (carboxypeptidase D)
- WFDC8 (WAP four-disulfide core domain 8)
- CTDP1 (CTD phosphatase 1)
- ABCD3 (ATP binding cassette subfamily D member 3)
- PIK3R4 (phosphoinositide-3-kinase regulatory subunit 4)
- GREM2 (gremlin 2, DAN family BMP antagonist)
- CDH3 (cadherin 3)
- FLJ42627 (uncharacterized LOC645644)
- CYP2W1 (cytochrome P450 family 2 subfamily W member 1)
- PPIG (peptidylprolyl isomerase G)
- GPC4 (glypican 4)
- DCAF11 (DDB1 and CUL4 associated factor 11)
- GTF2H3 (general transcription factor IIH subunit 3)
- ZSCAN32 (zinc finger and SCAN domain containing 32)
- ADH5 (alcohol dehydrogenase 5 (class III), chi polypeptide)
- TNK2 (tyrosine kinase non receptor 2)
- ABCC6 (ATP binding cassette subfamily C member 6)
- KLHDC8A (kelch domain containing 8A)
- NR0B1 (nuclear receptor subfamily 0 group B member 1)
- CTDSP1 (CTD small phosphatase 1)
- PLCE1 (phospholipase C epsilon 1)
- CMAS (cytidine monophosphate N-acetylneuraminic acid synthetase)
- SLC27A3 (solute carrier family 27 member 3)
- HAX1 (HCLS1 associated protein X-1)
- CROCCP3 (CROCC pseudogene 3)
- OGFRL1 (opioid growth factor receptor like 1)
- BTF3P11 (basic transcription factor 3 pseudogene 11)
- NR4A3 (nuclear receptor subfamily 4 group A member 3)
- CFAP410 (cilia and flagella associated protein 410)
- INVS (inversin)
- SLC25A13 (solute carrier family 25 member 13)
- ITPR2 (inositol 1,4,5-trisphosphate receptor type 2)
- CA3 (carbonic anhydrase 3)
- SNCA (synuclein alpha)
- ACRV1 (acrosomal vesicle protein 1)
- ITPK1 (inositol-tetrakisphosphate 1-kinase)
- TBC1D1 (TBC1 domain family member 1)
- CDHR1 (cadherin related family member 1)
- DECR2 (2,4-dienoyl-CoA reductase 2)
- EP400 (E1A binding protein p400)
- DSG2 (desmoglein 2)
- BIRC2 (baculoviral IAP repeat containing 2)
- PTK2B (protein tyrosine kinase 2 beta)
- ATP2B3 (ATPase plasma membrane Ca2+ transporting 3)
- CUL9 (cullin 9)
- COIL (coilin)
- DYNC2LI1 (dynein cytoplasmic 2 light intermediate chain 1)
- ACSM1 (acyl-CoA synthetase medium chain family member 1)
- ABCC8 (ATP binding cassette subfamily C member 8)
- NUBP2 (NUBP iron-sulfur cluster assembly factor 2, cytosolic)
- USP15 (ubiquitin specific peptidase 15)
- KHDRBS1 (KH RNA binding domain containing, signal transduction associated 1)
- STX1A (syntaxin 1A)
- APOBEC3G (apolipoprotein B mRNA editing enzyme catalytic subunit 3G)
- TJAP1 (tight junction associated protein 1)
- PGM5 (phosphoglucomutase 5)
- EI24 (EI24 autophagy associated transmembrane protein)
- ADAM18 (ADAM metallopeptidase domain 18)
- CLTA (clathrin light chain A)
- MPP3 (MAGUK p55 scaffold protein 3)
- PTPN1 (protein tyrosine phosphatase non-receptor type 1)
- ABCC1 (ATP binding cassette subfamily C member 1 (ABCC1 blood group))
- HK1 (hexokinase 1)
- HS2ST1 (heparan sulfate 2-O-sulfotransferase 1)
- ETS1 (ETS proto-oncogene 1, transcription factor)
- ABCF2 (ATP binding cassette subfamily F member 2)
- CBLL1 (Cbl proto-oncogene like 1)
- TRIM13 (tripartite motif containing 13)
- COL4A3 (collagen type IV alpha 3 chain)
- KDM4C (lysine demethylase 4C)
- NOTCH1 (notch receptor 1)
- KCNK5 (potassium two pore domain channel subfamily K member 5)
- AAGAB (alpha and gamma adaptin binding protein)
- MIA2 (MIA SH3 domain ER export factor 2)
- ZNF132 (zinc finger protein 132)
- HBB (hemoglobin subunit beta)
- ATAD2 (ATPase family AAA domain containing 2)
- PIP4K2A (phosphatidylinositol-5-phosphate 4-kinase type 2 alpha)
- CCL25 (C-C motif chemokine ligand 25)
- RNF34 (ring finger protein 34)
- PHKA1 (phosphorylase kinase regulatory subunit alpha 1)
- EXT1 (exostosin glycosyltransferase 1)
- POLD4 (DNA polymerase delta 4, accessory subunit)
- FAM149B1 (family with sequence similarity 149 member B1)
- IDUA (alpha-L-iduronidase)
- CPSF7 (cleavage and polyadenylation specific factor 7)
- NAXD (NAD(P)HX dehydratase)
- CEP76 (centrosomal protein 76)
- EIF3M (eukaryotic translation initiation factor 3 subunit M)
- BATF (basic leucine zipper ATF-like transcription factor)
- ABR (ABR activator of RhoGEF and GTPase)
- TJP3 (tight junction protein 3)
- ASRGL1 (asparaginase and isoaspartyl peptidase 1)
- CHRDL1 (chordin like 1)
- ATP2B1 (ATPase plasma membrane Ca2+ transporting 1)
- MPZL1 (myelin protein zero like 1)

Down-regulated or lower (91):
- ABCG1 (ATP binding cassette subfamily G member 1)
- ADAMTS2 (ADAM metallopeptidase with thrombospondin type 1 motif 2)
- AGFG2 (ArfGAP with FG repeats 2)
- AKAP13 (A-kinase anchoring protein 13)
- ANKRD36BP2 (ankyrin repeat domain 36B pseudogene 2)
- ARHGAP35 (Rho GTPase activating protein 35)
- ARID3B (AT-rich interaction domain 3B)
- ARL6IP4 (ARF like GTPase 6 interacting protein 4)
- ATP2A3 (ATPase sarcoplasmic/endoplasmic reticulum Ca2+ transporting 3)
- ATP5MG (ATP synthase membrane subunit g)
- BBS9 (Bardet-Biedl syndrome 9)
- BRD3OS (BRD3 opposite strand)
- BSPRY (B-box and SPRY domain containing)
- CASP6 (caspase 6)
- CBR3 (carbonyl reductase 3)
- CD58 (CD58 molecule)
- CDC42BPA (CDC42 binding protein kinase alpha)
- CDK13 (cyclin dependent kinase 13)
- CENPC (centromere protein C)
- CENPE (centromere protein E)
- CNOT8 (CCR4-NOT transcription complex subunit 8)
- COBLL1 (cordon-bleu WH2 repeat protein like 1)
- COL5A3 (collagen type V alpha 3 chain)
- CSNK1A1 (casein kinase 1 alpha 1)
- CTNND1 (catenin delta 1)
- CYP3A43 (cytochrome P450 family 3 subfamily A member 43)
- DEPDC5 (DEP domain containing 5, GATOR1 subcomplex subunit)
- DNPH1 (2'-deoxynucleoside 5'-phosphate N-hydrolase 1)
- DOCK9 (dedicator of cytokinesis 9)
- DPF2 (double PHD fingers 2)
- DPP6 (dipeptidyl peptidase like 6)
- EDA2R (ectodysplasin A2 receptor)
- EML3 (EMAP like 3)
- ERC2 (ELKS/RAB6-interacting/CAST family member 2)
- ERN1 (endoplasmic reticulum to nucleus signaling 1)
- ETF1 (eukaryotic translation termination factor 1)
- FAM13A (family with sequence similarity 13 member A)
- FBXO9 (F-box protein 9)
- GABBR1 (gamma-aminobutyric acid type B receptor subunit 1)
- GATA3 (GATA binding protein 3)
- GFRA2 (GDNF family receptor alpha 2)
- GPR135 (G protein-coupled receptor 135)
- GPX7 (glutathione peroxidase 7)
- HBS1L (HBS1 like translational GTPase)
- HFE (homeostatic iron regulator)
- HGS (hepatocyte growth factor-regulated tyrosine kinase substrate)
- HMG20B (high mobility group 20B)
- HSPH1 (heat shock protein family H (Hsp110) member 1)
- IGHM (immunoglobulin heavy constant mu)
- IPO13 (importin 13)
- KNOP1 (lysine rich nucleolar protein 1)
- LARP1 (La ribonucleoprotein 1, translational regulator)
- LPGAT1 (lysophosphatidylglycerol acyltransferase 1)
- MELK (maternal embryonic leucine zipper kinase)
- NPEPL1 (aminopeptidase like 1)
- NQO2 (N-ribosyldihydronicotinamide:quinone dehydrogenase 2)
- NREP (neuronal regeneration related protein)
- P2RY13 (purinergic receptor P2Y13)
- PKLR (pyruvate kinase L/R)
- PLP1 (proteolipid protein 1)
- PLSCR2 (phospholipid scramblase 2)
- PLXDC1 (plexin domain containing 1)
- PLXNA1 (plexin A1)
- PODXL (podocalyxin like)
- PPP1R14B (protein phosphatase 1 regulatory inhibitor subunit 14B)
- REEP4 (receptor accessory protein 4)
- RFPL2 (ret finger protein like 2)
- RFX1 (regulatory factor X1)
- RGS5 (regulator of G protein signaling 5)
- RIMS2 (regulating synaptic membrane exocytosis 2)
- RNASEH2A (ribonuclease H2 subunit A)
- RPA1 (replication protein A1)
- RPL18 (ribosomal protein L18)
- RREB1 (ras responsive element binding protein 1)
- SERPINB13 (serpin family B member 13)
- SIKE1 (suppressor of IKBKE 1)
- SLC22A1 (solute carrier family 22 member 1)
- SLC29A1 (solute carrier family 29 member 1 (Augustine blood group))
- SLC30A10 (solute carrier family 30 member 10)
- SLC38A6 (solute carrier family 38 member 6)
- SLC38A7 (solute carrier family 38 member 7)
- SLC3A2 (solute carrier family 3 member 2)
- SNTB2 (syntrophin beta 2)
- SOX11 (SRY-box transcription factor 11)
- SPINK2 (serine peptidase inhibitor Kazal type 2)
- SPN (sialophorin)
- SRPK3 (SRSF protein kinase 3)
- SSTR3 (somatostatin receptor 3)
- TFDP1 (transcription factor Dp-1)
- TMEM109 (transmembrane protein 109)
- ZNF586 (zinc finger protein 586)
